# NR3C1

Organism: Homo sapiens
Source: Harmonizome dataset CM4AI KOLF21J CRISPRi Gene Perturbation Atlas
Set type: gene perturbation
Association: gene-gene perturbation associations by differential expression of gene A following perturbation of gene B
Measurement: gene expression by RNA-seq

nuclear receptor subfamily 3, group C, member 1 (glucocorticoid receptor). This gene encodes glucocorticoid receptor, which can function both as a transcription factor that binds to glucocorticoid response elements in the promoters of glucocorticoid responsive genes to activate their transcription, and as a regulator of other transcription factors. This receptor is typically found in the cytoplasm, but upon ligand binding, is transported into the nucleus. It is involved in inflammatory responses, cellular proliferation, and differentiation in target tissues. Mutations in this gene are associated with generalized glucocorticoid resistance. Alternative splicing of this gene results in transcript variants encoding either the same or different isoforms. Additional isoforms resulting from the use of alternate in-frame translation initiation sites have also been described, and shown to be functional, displaying diverse cytoplasm-to-nucleus trafficking patterns and distinct transcriptional activities (PMID:15866175). [provided by RefSeq, Feb 2011] (NCBI Entrez Gene Database, 2908)

Increased expression (250):
FAM3D CASP4 MYBPC3 GJB5 OR2J2 KCNJ9 ADH1B SFXN3 NUGGC ADGB NRROS THRSP F7 HORMAD2 TM4SF1 UPK3B PDE6C HTR6 CHADL SLC6A1 FAM167A CHRNG IZUMO3 IGFL3 CD19
BTC GLUD2 GUCY2D B3GALT2 SPINK14 MISP SETSIP MMP28 FAM216B PRDM16 CPLX1 TMC2 ETV2 FAM181B LOC105378220 HES2 IDUA COL15A1 PTGER4 GNAT2 TMEM217 RGPD1 KHDC3L UMODL1 KCNE2
CD69 RLN1 MEIKIN DPPA3 LONRF3 STEAP4 LOC107986837 TMEM275 NFIX UNC93A PROP1 SPEM1 KCNQ3 FOXN4 TBC1D3L GIPR TRIM31 ADRB3 PROC PLAAT4 G6PC1 PNMA6F SMIM47 LOC124906010 LOC122526780
H4C12 SERTM2 LY6L CFAP107 DNAAF6 MEIOSIN CALHM5 DIPK2B CYP4F8 BDKRB1 HSPB6 HAPLN2 HAPLN3 DNASE2B OR2AT4 MAG OR7C1 CYP2F1 TRIM60 OAS2 OR2A5 BLMH RNF113B CFAP45 FOXC1
XKRX ARL14EPL OSTN LRRN4CL DYNAP IL16 LGSN GDF6 GTSF1 MS4A13 ARMS2 FPR1 CXCR5 CDK20 P2RX2 RAB40AL KLK14 FBXO43 C20orf144 TEX12 ZNF596 SAMD5 HLA-DQA1 TAAR1 SLC4A1
IL1B ISL2 RRH ANKRD60 INHA NIPAL4 AKNAD1 CPA2 APOC4 CBX8 ALDH3B1 COX6A2 APBB1IP P2RY13 CCDC183 CRYBA1 CALHM3 CASQ2 ETV3L DENND2D FBXO15 C1orf185 TTC22 DRC7 ZPBP
FCER1G SLC36A2 GALNTL5 NLRP14 GPRC6A KCNA5 C11orf42 ANKRD55 DEFA5 VAV1 OR14J1 GPR68 B9D2 OR4D2 MYH7B GFY CLUL1 ERVV-1 RASA4 ART4 KIAA1755 ST18 TEX38 TMPRSS13 TMEM156
C4BPA ABCD2 CD80 PPEF1 ROM1 NUTM2A PRR15L SPNS3 ASB17 MMP10 EPHB3 NR4A3 MEIG1 FXYD3 CD34 CD226 CACNG3 ZNF396 SERPINB4 RAB7B OPN1LW ANKRD33 SV2B SEMG1 CCL27
GBA3 SLC14A1 STOML3 HHATL BOLL SYNDIG1 MPPE1 BLTP1 SLIT1 TMEM141 DNAH14 FCSK OSBPL7 ACTA2 GLRX ASAP2 TMEM214 PSMD10 SNX3 TRIM33 SAPCD2 UTS2B JAM2 KALRN CEL
RRM1 GIP POU5F2 PES1 COL4A2 SPAG5 NOSIP TRAIP AGO2 DBF4B TMEM50B VPS52 ICOSLG EXOSC6 ITPKC NOTCH2NLA RACGAP1 SH3RF2 HMG20B HSPE1 TMC6 MANF ZNF267 ANKRD35 IMPA2

Decreased expression (89):
- VAMP7 (vesicle associated membrane protein 7)
- PRSS51 (serine protease 51)
- ASIC4 (acid sensing ion channel subunit family member 4)
- MTMR11 (myotubularin related protein 11)
- ROR2 (ROR family WNT receptor 2)
- FMO3 (flavin containing dimethylaniline monoxygenase 3)
- CXCL17 (C-X-C motif chemokine ligand 17)
- CCDC81 (coiled-coil domain containing 81)
- ZC3HAV1L (ZC3HAV1 like)
- NATD1 (N-acetyltransferase domain containing 1)
- TNS2 (tensin 2)
- TAS2R4 (taste 2 receptor member 4)
- CCDC85A (coiled-coil domain containing 85A)
- ENPP3 (ectonucleotide pyrophosphatase/phosphodiesterase 3)
- FGF22 (fibroblast growth factor 22)
- SYNPO2L (synaptopodin 2 like)
- HECTD1 (HECT domain E3 ubiquitin protein ligase 1)
- ORAI3 (ORAI calcium release-activated calcium modulator 3)
- LRRC47 (leucine rich repeat containing 47)
- DENND4B (DENN domain containing 4B)
- SBSPON (somatomedin B and thrombospondin type 1 domain containing)
- IQCN (IQ motif containing N)
- TAFA1 (TAFA chemokine like family member 1)
- TPTE2 (transmembrane phosphoinositide 3-phosphatase and tensin homolog 2)
- LINGO3 (leucine rich repeat and Ig domain containing 3)
- APOBEC2 (apolipoprotein B mRNA editing enzyme catalytic subunit 2)
- ZNF599 (zinc finger protein 599)
- PLLP (plasmolipin)
- ZNF837 (zinc finger protein 837)
- NLRC5 (NLR family CARD domain containing 5)
- EFCAB8 (EF-hand calcium binding domain 8)
- HPD (4-hydroxyphenylpyruvate dioxygenase)
- CDH18 (cadherin 18)
- PIRT (phosphoinositide interacting regulator of transient receptor potential channels)
- BCAN (brevican)
- MFSD6L (major facilitator superfamily domain containing 6 like)
- DACT1 (dishevelled binding antagonist of beta catenin 1)
- COL5A3 (collagen type V alpha 3 chain)
- CCDC32 (coiled-coil domain containing 32)
- PUDP (pseudouridine 5'-phosphatase)
- DRC10 (dynein regulatory complex subunit 10)
- FN3KRP (fructosamine 3 kinase related protein)
- GALR1 (galanin receptor 1)
- ZMYND19 (zinc finger MYND-type containing 19)
- FDXR (ferredoxin reductase)
- CPXM1 (carboxypeptidase X, M14 family member 1)
- ZSCAN20 (zinc finger and SCAN domain containing 20)
- TMEM154 (transmembrane protein 154)
- SOX10 (SRY-box transcription factor 10)
- INTS8 (integrator complex subunit 8)
- RPS10 (ribosomal protein S10)
- COQ3 (coenzyme Q3, methyltransferase)
- TPRKB (TP53RK binding protein)
- GPAT4 (glycerol-3-phosphate acyltransferase 4)
- LAT (linker for activation of T cells)
- RDH5 (retinol dehydrogenase 5)
- MARVELD1 (MARVEL domain containing 1)
- IFT56 (intraflagellar transport 56)
- DNAAF4 (dynein axonemal assembly factor 4)
- RBM43 (RNA binding motif protein 43)
- AEBP1 (AE binding protein 1)
- IGSF8 (immunoglobulin superfamily member 8)
- PTER (phosphotriesterase related)
- NPIPB6 (nuclear pore complex interacting protein family member B6)
- RNF5 (ring finger protein 5)
- RHBG (Rh family B glycoprotein)
- ASTN2 (astrotactin 2)
- TRAP1 (TNF receptor associated protein 1)
- EGFR (epidermal growth factor receptor)
- BBOX1 (gamma-butyrobetaine hydroxylase 1)
- EMILIN2 (elastin microfibril interfacer 2)
- EFEMP2 (EGF-like fibulin extracellular matrix protein 2)
- GOLGA6L9 (golgin A6 family like 9)
- NHLRC3 (NHL repeat containing 3)
- CNIH1 (cornichon family member 1)
- IGFBP6 (insulin like growth factor binding protein 6)
- STYK1 (STY kinase 1)
- RNF41 (ring finger protein 41)
- SH2B3 (SH2B adaptor protein 3)
- ANKRD10 (ankyrin repeat domain 10)
- POLR2I (RNA polymerase II subunit I)
- ASGR1 (asialoglycoprotein receptor 1)
- H3C11 (H3 clustered histone 11)
- ZNF143 (zinc finger protein 143)
- ANO6 (anoctamin 6)
- DTWD1 (DTW motif tRNA-uridine aminocarboxypropyltransferase 1)
- SNF8 (SNF8 subunit of ESCRT-II)
- KDSR (3-ketodihydrosphingosine reductase)
- SYT16 (synaptotagmin 16)
